Serous carcinoma C0206701 human GSE10971 sample 58
Homo sapiens, Enrichr library Disease Perturbations from GEO

Study: GSE10971
Set type: genes differentially expressed in disease samples or models against controls
Resource: http://www.ncbi.nlm.nih.gov/geo/

Up-regulated or higher (287):
SULF1 MAFB EGFL6 PTDSS1 TGFBI LOC100505497 ARMCX6 PRELID3B MCM4 LUM STIL LINC01116 CLIC1 TP53TG3B STK38L SUMF1 H1-2 SUMO1 GPRC5B NET1 MTRES1 CSNK2B LOC728825 FTL COX6C
MT-CO1 LOC100508591 COXFA4L3 MT2A HLA-A MFSD1 RAB6A RACGAP1 MCL1 ARL4C HTRA1 SLC38A1 ADNP MXRA5 VANGL2 PPP1CC CCL8 EPPK1 P2RY8 NCBP2 PIM1 COX8A FOXQ1 LSM4 DSP
SS18L1 PRDX1 NDUFB9 B4GALT5 CTSB CCNE1 S100A16 EIF3H AURKA RPS7 KIF11 VOPP1 SEC22B UBE2E2 CKS1B RIN2 YWHAZ S100A4 LDHB ATP5MC3 RPS18 PROM2 BCAT1 CDCA4 CRIP1
MAPRE1 TUBB MARCKSL1 B2M AKR1B1 UQCRH EIF4A3 BMI1 ZCRB1 BIRC5 ADAR ASAP2 RFC4 MT-ND4 RPS21 RPL39 SLC25A5 HACD2 RPL27 LDHA NUP107 RMP64 CP TMEM14A ETV5
COX5B ILRUN PSMA6 OTUD1 LOC100129361 PABPC3 PSAP SDC1 CNN2 CDC7 RPS3 JPT1 RHEX E2F3 SMS TUBA1B TMSB4X CCT5 MBOAT2 SPON1 INHBC DENND4B IGHG2 SMNDC1 LYZ
S100A8 IDH1 ACTR3 IGK ZNF469 GINS1 CBX3 ABCC1 RTN3 YBX1 PCNA PPIA CFB MAL2 PRKCI JCHAIN RAB5IF CSK LRRC47 NMD3 NONO RPL35A RPL18AP3 HLA-B HNRNPA3
MTHFD2 RALA NPC2 FTH1P5 CEP55 MEST CDK2AP1 COL3A1 ZWINT THBS2 CYAT1 VBP1 PTMA EPR1 CFL1 PSMB4 RAP1B NCAPG2 CRABP2 UBD ARL6IP1 DTX3L FKBP9 UBA52 IGFBP2
MT1HL1 TMSB10 COX7A2L SDC4 SPARC LAMP3 CUTA SLC20A1 CHCHD3 LEMD3 SHMT2 TMEM45A SEC11A LPCAT1 KIF18B FTH1 DAPL1 MAD2L1 PTGES3 RPL8 ZMPSTE24 DEK MUC16 LOC100507328 NDUFB5
PET100 CTHRC1 NUSAP1 XPOT PSMA4 LDLRAD3 TM4SF1 COL1A2 CHSY1 MT1E MT1H MRPS6 HMGB2 HEG1 NDRG1 TATDN1 IFI27 NDUFS5 CENPA IGKC BASP1 MT1G ATP5F1B CKS2 RCC2
NCOA4 TM2D3 SLC12A8 CAP1 C7 RRM2 TUBA1C ZNF490 RPL30 LMNB1 SEPHS2 ARF4 PARP12 SLC38A2 SNHG32 IRF2BPL COL6A3 MT-CO3 MMD SMC4 ALDH1A3 MIR23AHG SCD DUSP6 YWHAG
SDCBP SRP9 LAPTM4B DCK TIMP2 HSPE1 TWIST1 LY96 EEF1D SACK1H TMA7 H2AC6 IER3IP1 MT-ND2 MT-CO2 NNMT PTMAP5 FNDC1 GPNMB RCN1 HLTF UBP1 ARF6 RASSF3 LRATD2
S100A6 CDCA7L COL1A1 SKA2 FN1 CDR2L DCAF6 HLA-C KLK7 ABCC5 BZW2 ANP32B

Down-regulated or lower (313):
ACSL5 ADA2 ADPRS AFDN AFF1 AGR2 AGR3 AGT AHCYL1 ALCAM AMY1A ANAPC4 AQP3 AR ARGLU1 ARHGAP18 BBIP1 BCL6 BLCAP BOC C11orf96 C3 C5AR1 CACHD1 CADPS2
CAPSL CCDC17 CCNG1 CD74 CDHR3 CELSR2 CETN2 CFAP126 CFAP263 CFAP276 CFAP43 CHI3L1 CILP CIMAP3 CIMIP1 CIRBP CLDN10 CLU CNN3 CNOT11 COLCA1 CPM CRIM1 CRISP2 CRISP3
CRYZ CTBP1 DCTN1-AS1 DDX17 DDX5 DEFB124 DENND2B DLG5 DLST DNAH12 DNAH5 DYNC1LI2 DYNLRB2 DYNLT1 DYNLT5 EEF1A1 EEF1A1P9 EEF2 EFHC1 EGR1 ELF3 EMX2 EP300-AS1 EPB41L2 EPB41L4A-AS1
EPM2AIP1 ERBB4 ERP27 ERRFI1 F3 FAM110C FAM3B FAM81B FANK1 FBXL3 FBXO21 FDFT1 FOXO3 FTO GABARAP GABARAPL1 GADD45A GCLC GDA GET1 GPRASP2 GRAMD1C GRAMD2A GRAMD2B GTF2IP1
H19 H3-3B HIF1A HIPK1 HK2 HMGN2 HMGN3 HNRNPA1P10 HNRNPA2B1 HOXC4 HSBP1 HSP90AA1 HSP90B1 ID4 IER3 IFI16 IFITM3 IFT25 IFT88 IGFBP4 INSR IRS1 JAG1 JPT2 JUND
KCNJ2 KCTD12 KIF21A KLHL2 LENG8 LEPROT LIMCH1 LIMS3 LIMS3-LOC440895 LITAF LOC100131564 LOC100287411 LOC100288152 LOC100288985 LOC100506777 LOC100507397 LOC151878 LOC158960 LOC283861 LOC440434 LOC727751 LOC91548 LONRF2 LRP11 LRRK2
LUC7L3 LYRM1 MAFK MALAT1 MAP2K3 MARCKS MDH1B MGC24103 MIR21 MKNK2 MSMO1 MT-ND6 MUM1 MXI1 MYB MYO5C NDP NEIL2 NFE2L1 NME5 NOP53 NPIPB5 NUCB2 ODAD1 ODAD4
OPHN1 ORAI3 OVGP1 PAN3 PAQR7 PARP16 PCAT19 PCM1 PCMTD1 PDIA4 PDK4 PER2 PFKFB3 PFN2 PGR PLD6 PNISR PODXL PPM1K PRICKLE2 PROM1 PROS1 PRRT3 PRSS16 PTTG1IP
RABL2A RBM20 RBM24 REEP5 RFX3 RHPN2 RIMKLB RNASET2 RPL12 RPL13 RPL13A RPL13AP6 RPL14 RPL17 RPL19 RPL23 RPL23A RPL24 RPL28 RPL3 RPL31 RPL32 RPL34 RPL36 RPL38
RPL4 RPL41 RPL5 RPL7A RPL9 RPS11 RPS20 RPS23 RPS25 RPS3A RPS4X RPS6 RPS8 RPSA RSPH1 SALL1 SARAF SAT1 SAXO2 SCGB2A1 SCN1A SERPINA3 SERPINB1 SERPING1 SERTM1
SH3RF2 SLC22A5 SLC28A3 SLC40A1 SLPI SLTM SMIM14 SNHG12 SNHG29 SNTN SOD2 SORL1 SPAG8 SPARCL1 SPATA18 SPIN1 SPMIP6 SRD5A2 SRSF5 SRSF6 ST6GALNAC2 STAU1 STC1 STX18 TACC1
TCF7L2 TCTN2 THUMPD1 TIPE1 TMBIM4 TMC4 TMEM101 TMEM41B TMEM91 TPPP3 TPT1 TSPAN31 TTC21B TUBA1A TUBB4B TXN TXNIP UCP2 USP53 USP9X UVSSA VNN1 VPS4A VWA5A WBP1L
WDR6 WDR77 WDR93 WFDC2 WFS1 XIST YWHAE ZBBX ZBED5-AS1 ZBTB4 ZFP36L2 ZNG1F ZSWIM6
